Gene list: amoxicillin-1265
Species: Homo sapiens
Database: Harmonizome dataset CMAP Signatures of Differentially Expressed Genes for Small Molecules
Set type: small molecule perturbation
Association: gene-small molecule associations by differential expression of gene following small molecule perturbation
Measurement: gene expression by microarray

Increased expression (98):
GGCX, SULT1A2, GALK2, ZNF76, BORCS6, TLR8, MED25, PDGFD, NF2, SLC11A1, PHC1, TRGV5, RASGRP2, FCGR1A, ATP1B1, CDADC1, COL9A2, APH1B, OBSL1, PML, IGFBP5, RHOD, FBXL7, TTC38, CLCN7,
EXOC7, SIN3B, CD6, AEN, ZFYVE16, STAT5A, SLC10A3, CACNB1, NECTIN2, ATF7IP, CBL, TMEM63A, TRIM36, SLC2A9, CGREF1, EEF1D, FZR1, SSH3, TRAIP, B3GNT1, OGFR, CD300C, MED28, OASL, NFYA,
CD70, KMO, PVR, COQ7, ZNF428, MTARC2, SPN, HIPK2, ADISSP, ZMYND11, IFT56, NBR2, HDAC7, CCND1, GGA2, TRAF4, TLE4, PTAFR, CELSR1, ITSN1, HIVEP3, PDLIM5, PILRA, TYRO3, ADCY3,
MTUS1, SFTPB, MID1, OLFM1, ZNF552, GRIK5, H2BC9, TRAF1, SEMA4C, TPD52L1, ACOX1, RASA3, ACOT11, FOXJ3, RTL10, RPL5, RPL14, DGAT1, FNBP1L, KCTD2, BRD4, DOHH, HIBCH

Decreased expression (97):
- ARHGAP10 (Rho GTPase activating protein 10)
- ABCA11P (ATP binding cassette subfamily A member 11, pseudogene)
- SLC44A1 (solute carrier family 44 member 1)
- FBXL15 (F-box and leucine rich repeat protein 15)
- MITF (melanocyte inducing transcription factor)
- USP5 (ubiquitin specific peptidase 5)
- CLSPN (claspin)
- TOR4A (torsin family 4 member A)
- MANSC1 (MANSC domain containing 1)
- PRRC1 (proline rich coiled-coil 1)
- C5 (complement C5)
- KCTD7 (potassium channel tetramerization domain containing 7)
- PJA1 (praja ring finger ubiquitin ligase 1)
- ODF2 (outer dense fiber of sperm tails 2)
- RPS6KA4 (ribosomal protein S6 kinase A4)
- ANKRD13C-DT (ANKRD13C divergent transcript)
- IFT81 (intraflagellar transport 81)
- STX17 (syntaxin 17)
- RETN (resistin)
- DDX31 (DEAD-box helicase 31)
- AHCTF1 (AT-hook containing transcription factor 1)
- OLR1 (oxidized low density lipoprotein receptor 1)
- C5AR1 (complement C5a receptor 1)
- MAPKBP1 (mitogen-activated protein kinase binding protein 1)
- MICOS10P1 (MICOS10 pseudogene 1)
- PAQR4 (progestin and adipoQ receptor family member 4)
- PRRG4 (proline rich and Gla domain 4)
- PDK1 (pyruvate dehydrogenase kinase 1)
- HIRA (histone cell cycle regulator)
- OCEL1 (occludin/ELL domain containing 1)
- ZNF37BP (zinc finger protein 37B, pseudogene)
- TOLLIP (toll interacting protein)
- SLC9A1 (solute carrier family 9 member A1)
- BRMS1 (BRMS1 transcriptional repressor and anoikis regulator)
- CRTAP (cartilage associated protein)
- CDK3 (cyclin dependent kinase 3)
- RNF141 (ring finger protein 141)
- FZD2 (frizzled class receptor 2)
- APOBEC3C (apolipoprotein B mRNA editing enzyme catalytic subunit 3C)
- CYP20A1 (cytochrome P450 family 20 subfamily A member 1)
- MCOLN1 (mucolipin TRP cation channel 1)
- GGTLC1 (gamma-glutamyltransferase light chain 1)
- KLHL21 (kelch like family member 21)
- ZBTB48 (zinc finger and BTB domain containing 48)
- UNKL (unk like zinc finger)
- AAR2 (AAR2 splicing factor)
- ASB8 (ankyrin repeat and SOCS box containing 8)
- CBY1 (chibby 1, beta catenin antagonist)
- KPTN (kaptin, actin binding protein)
- DYM (dymeclin)
- ABHD17B (abhydrolase domain containing 17B, depalmitoylase)
- SHPK (sedoheptulokinase)
- RHOBTB1 (Rho related BTB domain containing 1)
- NDE1 (nudE neurodevelopment protein 1)
- MBD5 (methyl-CpG binding domain protein 5)
- TRMU (tRNA mitochondrial 2-thiouridylase)
- HCFC2 (host cell factor C2)
- SMG1 (SMG1 nonsense mediated mRNA decay associated PI3K related kinase)
- ECSIT (ECSIT signaling integrator)
- FAM53B (family with sequence similarity 53 member B)
- UBE2L6 (ubiquitin conjugating enzyme E2 L6)
- MIS18BP1 (MIS18 binding protein 1)
- ZW10 (zw10 kinetochore protein)
- LRRC37A3 (leucine rich repeat containing 37 member A3)
- SIL1 (SIL1 nucleotide exchange factor)
- PTTG3P (pituitary tumor-transforming 3, pseudogene)
- FKBP2 (FKBP prolyl isomerase 2)
- MPI (mannose phosphate isomerase)
- MAP4K2 (mitogen-activated protein kinase kinase kinase kinase 2)
- CCNJ (cyclin J)
- MBTD1 (mbt domain containing 1)
- PTPN4 (protein tyrosine phosphatase non-receptor type 4)
- ABT1 (activator of basal transcription 1)
- CEP72 (centrosomal protein 72)
- FAM222B (family with sequence similarity 222 member B)
- FAAP24 (FA core complex associated protein 24)
- ZMYM3 (zinc finger MYM-type containing 3)
- JADE3 (jade family PHD finger 3)
- TMEM186 (transmembrane protein 186)
- GAMT (guanidinoacetate N-methyltransferase)
- RPL23AP7 (ribosomal protein L23a pseudogene 7)
- LMNB1 (lamin B1)
- MNS1 (meiosis specific nuclear structural 1)
- POU2F1 (POU class 2 homeobox 1)
- ZC3H12A (zinc finger CCCH-type containing 12A)
- SSNA1 (SS nuclear autoantigen 1)
- CTSD (cathepsin D)
- YIPF1 (Yip1 domain family member 1)
- RFNG (RFNG O-fucosylpeptide 3-beta-N-acetylglucosaminyltransferase)
- LMNB2 (lamin B2)
- TIMM50 (translocase of inner mitochondrial membrane 50)
- IKZF5 (IKAROS family zinc finger 5)
- DHX57 (DExH-box helicase 57)
- NRGN (neurogranin)
- DTWD1 (DTW motif tRNA-uridine aminocarboxypropyltransferase 1)
- RELB (RELB proto-oncogene, NF-kB subunit)
- BBS7 (Bardet-Biedl syndrome 7)
